# Immortalized Hepatocytes Intracellular Notch1 GSE121170 1

Organism: Homo sapiens
Source: Enrichr library RNAseq Automatic GEO Signatures Human
Set type: genes differentially expressed between conditions of a GEO RNA-seq study

Up-regulated or higher (250):
VEGFA, ORAI2, MYO10, ABHD17A, FAM167A, ZFR, EPDR1, TOX2, POLE, MICALL2, ZNF597, TGFBR1, ACTBL2, GPM6B, SRSF6, SS18, JAM3, SLC1A3, SRD5A1, TPM4, KDSR, DOCK9, MYL9, SLC38A7, NLGN2,
AP5Z1, ATP6AP2, GNAS, ARNT2, CPQ, HAS2, RASL10B, CD163L1, RASAL2, GRAMD2B, VANGL2, SCD, IKBIP, MEIS3, F2R, PHLDA1, COL27A1, SPPL2B, CDC25B, CIRBP, SULF2, PRDM1, ADAMTS1, TBX3, MEF2D,
DACT1, DDX5, FBXO32, ICE1, TNFRSF10D, TENT4A, SNX8, THBS1, EGR1, SIRPA, JARID2, FLT1, LCP1, SUB1, PORCN, YBX3, CCDC71L, ABCA1, RTKN, TNFRSF21, KCNG1, BMP1, NSUN2, LIFR, ASL,
TNFRSF10B, ADGRA2, GIGYF1, HMGCS1, CDH13, CLPTM1L, ADAMTS12, PTGFRN, COL4A1, RAI14, DROSHA, CLIP1, HTRA1, KCTD12, CYGB, PTPRE, ITGA1, MYL6, KMT2D, WNK4, ACTN1, FMNL3, ZNF704, CST3, KLF9,
RHBDD2, DDB2, NFATC2, LGMN, KDM6B, CACNB1, MOK, RBM3, IGFBP5, KCTD10, SCG5, CDK6, KHSRP, SLC46A3, TACC2, PLBD2, TRIO, SIN3B, ANO6, ARL8B, SLFN5, TGM2, TFPI2, KDM3A, SEC14L1,
BRD2, IER2, NSMF, NOTCH3, NEO1, COQ4, RSPO4, ARHGEF4, SLC9A3, ITGB3, ZNF469, SNAPC4, LDLR, BEX4, E2F7, LIF, MLXIP, PRKAA1, ZNF618, COL12A1, SRSF5, SPARC, GPC1, TAF1C, PRNP,
PDE4C, MLEC, COLGALT1, DAP, ADAMTS5, ARHGAP21, LAMB1, SSH1, MICAL2, NDEL1, AMIGO2, ZNF622, LOXL2, CYP51A1, PDCD6, ROBO1, ETV4, FOXD1, FKBP10, FADS2, COL6A3, IDI1, NOTCH1, CEMIP, DUSP3,
TAGLN, NLRC5, TSPYL2, SCARB1, HIPK2, COL6A1, STX3, THBD, VIPR1, ITGA3, HCG4P5, PODNL1, ANKRD6, SC5D, AKAP12, PARD6G, MON1B, SERPINB9, CTSB, IRF1, F2RL1, MT-ND1, SPHK1, CFLAR, HES1,
SLC12A4, NPR3, CLIP2, MICA, NADK2, BHLHE40, NRARP, TARS1, CCND2, SORBS3, TRMT1, HIF1A, COL1A2, NID1, MDM2, THNSL2, VAV3, IL4R, GAL, PLOD3, POSTN, OS9, MED13L, RIMKLB, UNC13A,
ANXA8, TRIM56, MXRA7, INHBA, GPRC5C, ZNF621, MALT1, MIDN, PDP1, SH3PXD2A, LCAT, CHFR, SGK1, KLF6, ARFGAP1, NDST1, PNPLA3, IL24, MFAP3L, PSG5, ANKLE2, NEU1, GFPT2, RUNX2, SCARA3

Down-regulated or lower (250):
SLC25A10, ZBTB7B, LETM1, HMMR, HCFC1R1, EPHA2, RB1, TBC1D1, LAPTM5, GPI, SMAD6, ESAM, LRRC20, CAVIN2, INIP, ZNF146, CDK5RAP2, WDR91, SYNPO, RPL13A, OCIAD1, EIF3E, LTAP1, HLA-DRB1, SH3RF3,
RPL28, ITGB5, HSPA8, PDS5A, NAXE, NR2F2, CAMK2N1, CPA4, BIRC3, CRYBG1, DPP4, HTT, IRS1, TUBB4A, FOXP1, NCAPG, SPINT2, DHRS9, CRABP2, ECI2, FGG, AC226119.4, BICC1, CAV1, PLD5,
RPS8, PDGFB, RPS16, RAD18, IMPDH2, CYP2S1, NFIB, LAMA4, PRDX2, KCNN4, GALNT18, ATP1B1, FOCAD, IFITM2, PRDX3, SH3RF2, GAMT, SQOR, WNT7B, CALM3, FGF5, EHF, LPAR1, NLN, C19orf33,
SEMA3C, AR, RRM2, RPS6KA1, MELK, ADGRL4, KIAA0232, RANGAP1, KLF5, HKDC1, PGCKA1, PABPC1, SCNN1A, DKK1, CLSPN, ZFHX4, TNFRSF1B, IGFBP2, SLC22A23, HSPD1, SACK1G, CTNNAL1, TUBB, RTN3, MXD4,
PTTG1IP, ABLIM1, PPP2R1A, ALDH1A1, MAP2, HLTF, RPL9P8, CNTNAP2, CPT1C, SLBP, CD274, PITPNM3, ESRP2, XRCC5, NCF2, ID1, HHEX, PTPRJ, MET, SLC30A1, KLHL4, MRFAP1L1, KCNAB2, MYO1F, GNPDA1,
NOP14, CD74, NCAPG2, ALCAM, NAV2, ARHGDIB, TSPAN4, PTGS1, SVEP1, NYNRIN, SERTAD2, EPB41, COL4A4, PLCE1, TMEM14B, RPL31, TRNP1, LPIN2, PKIA, PPP3CB, SEMA3F, BPGM, RBP4, RPS6KA2, PGM2,
TGFBR2, HERC4, CA2, CFH, SAMSN1, ANXA3, RPS11, MYO5C, BMAL2, UCHL1, SH3BP4, TMEM25, EPHB2, PMS1, MMP15, CYB561A3, SUGT1, RARRES2, DGAT2, TNS4, PLS1, STOM, RDX, PPL, KIF2C,
KYNU, ANXA2, ADGRL2, TXN, PTK2, SPG21, RPL4, CDH4, MYO18A, TBC1D14, KCTD16, PPBP, PLPP3, TSPAN14, ZXDB, LIMCH1, STMN1, EIF3H, SEL1L3, SPATS2L, KRT81, CENPF, NHERF2, MAP7D2, CSF1,
FHL1, LARS1, RBPJ, ASS1, LRRC8D, CSE1L, AMPH, ANXA1, HSD3B7, HDAC1, ANAPC11, CIITA, PSIP1, RPS5, IARS1, HMGA1, SDCBP, PDZK1IP1, ADAMTSL1, SELENOF, PRKAG2, IL18, DOCK2, PPP2R2C, COL8A1,
TACC3, MRFAP1, MGAT4A, NEK6, AOX1, CAMK2D, DCBLD2, TPT1, UGDH, EPB41L4B, LTBP1, COL16A1, BMI1, ATOH8, LRCH2, FIG4, KRT80, MITF, DAPK1, NSD2, FAF1, LBR, RNF4, AURKA, FOXA1

Study: GSE121170
